Gene list: isoconazole-5857
Species: Homo sapiens
Database: Harmonizome dataset CMAP Signatures of Differentially Expressed Genes for Small Molecules
Set type: small molecule perturbation
Association: gene-small molecule associations by differential expression of gene following small molecule perturbation
Measurement: gene expression by microarray

Increased expression (100):
AASS, ADGRL1, ANP32A-IT1, ARC, ARRB2, ARTN, ASIC3, ATF3, ATOSB, B9D1, BAHCC1, BTBD18, BTN3A2, CCDC85B, CCNO, CCPG1, CFAP410, CHST3, CLSPN, COL1A2, COL2A1, CSF1R, CXCL2, CYP2A6, CYP3A4,
DBF4B, DCTN2, DDIT4, DNAL4, DST, EFCAB11, EGR1, ELMO2, ELN, ENPEP, EPHB2, ERAP1, ESR1, FBXO40, FBXW7, FCGRT, FGF21, FGF9, FKBP8, FOSB, GLDC, HDAC5, HSPA6, IFIT3, IGHG1,
IL33R, KLK13, KRIT1, KRT6A, LAT2, LOC390998, LOXL3, LRRK1, MACO1, MBNL2, MT1F, MUC1, MYH14, MYRF, NCAPH2, NCOA2, NEUROD6, NRP2, NRXN3, OPA3, PARM1, PCYT2, PDE4DIP, PDLIM7, PLCB1,
PLEKHF1, PLXND1, PRDM1, PTGES, PTK7, PVT1, RBM19, SARM1, SHOX2, SIRT6, SLC48A1, SLC7A8, STAG3, STK11, SULT1A2, TBCD, TIMM50, TJAP1, TK2, TMEM63A, TMEM8B, VAMP2, ZBTB22, ZMAT5, ZNF710

Decreased expression (96):
A1CF, ADGRG2, ARHGAP11A, BPHL, C1orf115, C1orf56, CBR4, CCNT1, CDC45, CGREF1, CLIP4, CTNNBIP1, DCBLD2, DDX60, DNAAF2, DNAJB14, DYNC2H1, EIF5A2, EML4, ERCC2, ERN2, EXOC5, FEM1C, FOXC1, FUT1,
GDE1, GLT8D2, GPHN, GPR137B, GSR, GTF3C4, H2AC14, H3C8, HHEX, INCENP, IP6K2, ITFG1, ITM2C, KDELR1, KIF23, KLHL26, KRT75, LOC100286895, LOC730101, LRRC37A3, MINDY3, MPP1, NAA15, NAG18, NCF2,
NCS1, NFE2L3, NPFFR1, NPM3, NT5DC3, NUDT13, NXPE3, OAS3, PALS1, PGAP6, PGGT1B, PLEKHA2, POLR3D, PPP2R2D, PSAT1, RAB23, RCBTB1, RETSAT, RGCC, RNF122, RNF19A, ROGDI, SCEL, SCN1B, SCRN3,
SCYL2, SELENBP1, SEMA3A, SLC3A1, SPAG4, SYNPO, TAF15, TCTN1, TMEM156, TMEM230, TRAIP, TRPC4AP, TUT1, UBL4A, URM1, UROS, YIPF5, ZNF32, ZNF33B, ZNF586, ZWILCH
